CD84
Homo sapiens, Harmonizome dataset LINCS L1000 CMAP CRISPR Knockout Consensus Signatures

CD84 molecule. This gene encodes a membrane glycoprotein that is a member of the signaling lymphocyte activation molecule (SLAM) family. This family forms a subset of the larger CD2 cell-surface receptor Ig superfamily. The encoded protein is a homophilic adhesion molecule that is expressed in numerous immune cells types and is involved in regulating receptor-mediated signaling in those cells. Alternate splicing results in multiple transcript variants. [provided by RefSeq, Oct 2011] (NCBI Entrez Gene Database, 8832)

Link: https://ncbi.nlm.nih.gov/gene/8832
Set type: gene perturbation
Association: gene-gene associations by differential expression of gene A following perturbation of gene B
Measurement: gene expression by L1000 assay

Increased expression (250):
HS2ST1, XPO7, TIMM22, CXCL14, NREP, CD200, ID4, ADO, SPARC, TYRP1, TCTA, SELENOF, LOXL1, IFITM1, RPS4Y1, GAS1, FAR2, CPVL, POSTN, RPS5, IMPA2, HOPX, CD69, NUDT21, EGR2,
PSMD10, ASCL1, RGS4, ASH2L, TFDP1, GLDC, POLE2, DHFR, EIF1AY, RSAD2, BPHL, HMGB3, LAMP5, TGFBR3, CD320, DOK5, F2R, SLC15A2, SDHD, ADH5, SFTPA2, SKIC8, TNFSF4, RPA3, CXADR,
EXOC5, GATA6, TAF9B, DPYSL3, PCLAF, ATP5F1C, LAGE3, MRS2, ITM2A, CCNA2, PLPBP, SSX2IP, GLO1, COPS4, F2RL1, NHS, GSTM3, CDC42, CLNS1A, VSNL1, RCN2, GSTA4, RPP40, PLS3, DPYD,
MAGT1, ACTA2, RPRD1A, SET, ASF1A, MX2, LRRC17, SPINK5, IFIT1, OAS2, PSMA1, MOXD1, PAK1, PEX2, GPC3, HERC5, IL10RB, UQCRC2, CDCA4, ANGPT1, AGT, PRR5L, ERLIN2, TMEM126B, RGS1,
DLK1, C11orf71, KDM5D, ARPC5, FABP1, HEY1, C1QBP, B3GNT1, ATP6V1D, ACSS3, B3GNT2, SELL, MEN1, CD300A, PIGP, STK38L, DIRAS3, TXNDC9, ESD, FZD6, BCAT1, SATB2, TCEAL1, CEACAM5, FABP7,
PSMA3, AMACR, LSM5, GCA, CEP15, LCP2, TRMT2B, GGH, SPINK2, DMD, DMAC2L, PCSK1N, SUMO3, DDX11, SCRG1, PIGC, KCNE4, TCF21, SKP1, HS3ST1, PCP4, VBP1, SLC35A5, PGK1, UBE2NL,
PTPRN2, IFIT3, PPT1, TSPYL4, GATC, CASP1, SFTPC, S100B, SMAGP, TEX30, TIMM8B, TOX, DCXR, CDC7, RGS17, RPL36, HNMT, DET1, AK4, MDFIC, HSDL2, SIRT5, ERAP2, CEBPA, PCYOX1L,
CCKBR, IFT52, NAAA, AP3M2, ACSL5, HADHA, MED7, IFI44L, CEMIP, PRDX6, CFI, ACADM, CCL14, SLC25A15, CHN2, MRPL39, RCAN1, ELOC, GEMIN2, IFI44, SH3GLB1, COL2A1, ICAM3, ENO1, HPRT1,
EMP2, BIRC5, ALG8, COMMD10, PITX3, UNG, SRR, DKK4, SLC47A1, KLHDC8A, SERPINF1, KCNJ15, GPX7, HIKESHI, TDP1, CDH2, CGRRF1, TREM1, EGR3, VCAM1, SLC27A2, PNO1, LMNB1, ADGRL2, CCNE2,
CRYZ, AFP, DARS1, LAMP3, STAT3, CD2, B4GALT6, ACAA2, TPM4, LAPTM4B, SIPA1L1, SCAMP1, LYRM4, PSMA6, GINS1, MRPL17, RBM3, DLAT, SSBP2, VPS35, BBOX1, ADI1, GCH1, DCUN1D4, WWTR1

Decreased expression (249):
FIS1, TGM2, HSPB1, XIC, HSPA1A, TFPI2, AZGP1, ARNT2, ALDH1A1, AKAP12, IRS2, MGLL, GPRC5A, TGFBI, HSPB8, PEG10, BIRC3, TNS3, JCHAIN, CYP1B1, CXCL5, MET, TGFA, GRIA2, SLC38A1,
CAV2, WDR7, SLPI, POU2AF1, BLNK, SORBS2, CD40, IGFBP4, BMP2, SMURF1, HLA-DQA1, DUSP5, ITGB4, KRT14, TBC1D9, C3, AKR1B10, TRRAP, SOD2, GPX3, BIK, SNRNP70, CDKN1A, KRT7, ITGA3,
CFB, GNG11, SIK1, PLAAT3, FABP4, CXCL1, TNFAIP2, GPRC5B, ZHX2, ASNS, ACSL1, DNAJC2, AKAP9, PIEZO1, KRT17, LIMCH1, RND3, PLK2, CD79A, HMOX1, CYBA, PAX5, CAV1, JAK1, ABCC3,
SIRPA, CEBPB, FKBP11, YBX3, LBH, ARPC1B, ABLIM3, VAMP1, L1CAM, PFKFB3, TXLNA, GAREM1, GALNT14, MAP7D1, NCOA3, PERP, CXCL13, OLFM4, PPFIBP2, EIF5A, LAMB3, TUBA4A, FBN2, ZBED2, TPSAB1,
TGFB1, ZNHIT1, HMGCS2, DNAJB2, PFKM, SLC7A5, MBL2, UPF3A, CFD, RNF167, EPHA2, LCN2, ARID1A, FTH1, PALLD, SHC1, IL6, EEF1A2, PLEKHA5, PXDC1, HHEX, GBA1LP, RGS5, HSPG2, ACADVL,
TSC22D1, ZC3H12A, PSCA, PXN, ADIRF, VEGFA, IGF2R, PKD1P1, ZSWIM8, DAAM2, JAG1, ASAP2, TM4SF4, SERPINB5, GAS6, GOLGA4, APOD, CDK5RAP3, PLXNB2, CHN1, PMEPA1, AMIGO2, UBA1, ABL1, VWF,
TOB1, ALDH3A1, NAV2, MICAL1, TPCN1, DGKD, CHAC1, AXL, GNB2, LYST, MMP7, LTBR, GATAD1, NUMA1, MCM7, EIF6, SGK1, CDC34, DST, DOCK9, SMG7, PILRB, SPRED2, BHLHE41, ANGPTL4,
SLTM, SLC2A6, JUNB, GOLGB1, DSE, TNIP1, ENPP2, LTF, TBC1D8, ACTN4, RABEP2, MITF, STAT6, RBM47, DDX3X, TIMP1, SND1, PPP1R3C, MT1M, RHOD, SPG7, TPD52L1, CD19, PON3, SLC30A1,
CLCA2, SEMA3C, EFHD2, KCNN3, MYO1E, PDZK1IP1, KYNU, COL7A1, AHNAK, MYOF, TNFRSF21, H1-2, KIAA0930, C1R, INPPL1, FXYD5, STX4, LTBP4, RTN1, TXNRD1, MINK1, TCIRG1, MAPKAPK2, ASS1, TSPO,
NPC1, LRP4, NKG7, TCF4, IL11, GCNT3, MPRIP, CUX1, PLXND1, CCL19, PYCARD, ZMYND8, PPFIA1, MYC, PDIA4, IGF2BP3, FN1, OFD1, PLK1, COL6A2, DRAP1, G6PD, HGS, RYBP
